CPC017 MCF7 6H-vorinostat-10.0
Homo sapiens, Enrichr library LINCS L1000 Chem Pert

Set type: genes differentially expressed after treatment with a drug or compound
Resource: https://clue.io/

Up-regulated or higher (176):
A4GALT, ABR, ACADL, ACOX1, ADCYAP1, ADSL, AGPAT1, AKAP17A, AKR1C2, AKR1C3, ALDH18A1, ALG12, AMDHD2, ANGPT2, ANGPTL2, ANK2, ANKMY1, ANO2, APBB2, APIP, APOE, ARFIP2, ARHGAP11A, ARHGAP28, ARL4C,
ARPP19, ASS1, ATN1, ATP6V0A1, ATXN2L, AURKA, BAP1, BAX, BCL7C, BEST2, BFSP2, BIRC2, BMAL1, BMP15, BNIP3, BTN2A2, C10orf95, C1QA, C1QB, CA12, CA5BP1, CACNA1D, CACNA1F, CALCRL, CAMK2B,
CASQ2, CCDC144A, CCKBR, CCNA1, CCNA2, CCND2, CCR9, CD163, CD27, CD300A, CD3E, CD8B, CDK13, CDKN2A, CDKN2D, CEP68, CFH, CHD5, CHIT1, CHMP4A, CHRDL1, CIB2, CLU, CMPK1, COL18A1,
COL1A1, CPNE3, CREBL2, CRH, CRISP1, CSNK1G2, CTBP1, CTNNA1, CXCL11, CYBB, DAPK1, DCTD, DDX52, DGCR8, DHRS12, DLEC1, DLGAP1, DMTN, DNAH3, DNASE1L3, DNMT3L, DOCK2, DPM2, DR1, DSG2,
DST, DYRK1A, E2F3, ELK1, EN2, ENSA, EPS8L1, ERBB3, ESRRA, ETV2, FBXO24, FCGR2C, FKBP3, FOSL2, FSHB, GADD45A, GALR2, GHR, GMFB, GNAI2, GNAI3, GNAS, GOLGA1, GP9, GRK6,
GRN, GSC2, GSTM1, GTF2H3, GTSE1, H2AX, H2BC8, HIGD1B, IPO7, JAG2, KCNA3, MAP3K4, MIA2, MLLT11, MPIG6B, MXI1, NABP1, NAXD, NFIB, NOTCH1, NPM1, NPTN, OGFRL1, PAGR1, PKP3,
PLPBP, PLS1, PPIG, PPP1R3D, PPP1R9A, PPP6R1, PROM1, PROS1, PRPF18, RAB3GAP2, RASA1, RELB, RIPOR1, STUM, TBC1D9B, TCF20, TCP11L1, TEDC2, TFDP2, TMEM156, VCAM1, VWA7, WWC2, ZNF821, ZNF83,
ZNF91

Down-regulated or lower (137):
DIMT1, MOG, CCHCR1, ZSCAN16, ATRX, CLINT1, ZRSR2, ALX3, DNAJC4, NOSIP, BLK, VAV3, ELK4, GNG11, JMJD6, LPGAT1, METRN, CHD3, ARHGEF12, GAL, ARHGEF17, PDE4DIP, HLA-DRA, ACO2, HAUS5,
EIF4G1, ZNF84, CD3G, DSP, DKK3, CD4, ZP2, ASAH1, RAB3GAP1, ARL6IP4, RFC2, EPS15, PREPL, DAXX, EYA2, TCERG1, FBXO42, MNAT1, EIF1, AP1M2, ELOVL2, ZNHIT1, ADCY2, PCM1, ACTR5,
ZNRF4, CADM4, TUBB6, CCNT2, ACTL6B, PRDX6, ASMT, FBXO11, CASP3, FBLN2, EHD2, FN1, ATXN7L1, B3GALT1, DIPK2B, ADD3, LINC01565, ARHGAP25, NUSAP1, PHGDH, FKBP4, DNAH17, AGK, RPAP1, TRAPPC6A,
ACTR2, HFE, NOC2L, ZYX, PLK1, ASGR1, ATP2C1, BAHCC1, ARAP2, GINS1, CHRNA5, CAPZB, GPR161, ARHGEF15, CISD1, POLR1HASP, ABLIM1, DPP6, RAC2, ATP2A3, TMCO1, SMNDC1, PRR15L, ALDOB, BCR,
FKBP1A, DTX3, CASP6, KXD1, DOCK6, CEP57, FAM13A, IGF2R, ZSCAN12, C3, ARHGAP32, KCND3, USP14, HLA-DMA, BMP4, KBTBD2, DMP1, IFNA2, ATP9A, GNPAT, GAPDH, MYO10, CLEC4M, CSPG5, LOC100170939,
FDFT1, ZPBP, CLCNKB, EIF4A1, CROCC, ALDOC, CDK5RAP3, ADSL, ARID4B, METTL4, ZNF839, DMAC2L
